Gene list: BRD-K82562631_-666_MCF7_6.0_h_10.0_um
Species: Homo sapiens
Database: Harmonizome dataset LINCS L1000 CMAP Signatures of Differentially Expressed Genes for Small Molecules
Set type: small molecule perturbation
Association: gene-small molecule associations by differential expression of gene following small molecule perturbation
Measurement: gene expression by L1000 assay

Increased expression (15):
ANPEP ANXA4 CD52 CRYAB DDX3Y DKK3 EIF1AY GMPR GULP1 PDGFRA PTGDS RPS4Y1 SEMA3C SLC26A3 VIM

Decreased expression (12):
TACSTD2, STX1A, KRT17, 1060P11.3, TIMM9, IGFBP4, SLC1A3, INSR, KRT23, RRS1, CEMIP, TCF4
